# CPC012 A375 6H-ossk 645683-10.0

Organism: Homo sapiens
Source: Enrichr library LINCS L1000 Chem Pert
Set type: genes differentially expressed after treatment with a drug or compound
Resource: https://clue.io/

Up-regulated or higher (46):
- YRDC (yrdC N6-threonylcarbamoyltransferase domain containing)
- EDEM2 (ER degradation enhancing alpha-mannosidase like protein 2)
- PRCP (prolylcarboxypeptidase)
- PTPN21 (protein tyrosine phosphatase non-receptor type 21)
- IFNGR1 (interferon gamma receptor 1)
- NPR2 (natriuretic peptide receptor 2)
- TOR1AIP1 (torsin 1A interacting protein 1)
- MYO10 (myosin X)
- REEP4 (receptor accessory protein 4)
- TMEM106C (transmembrane protein 106C)
- NCAPD2 (non-SMC condensin I complex subunit D2)
- AKAP13 (A-kinase anchoring protein 13)
- TBC1D1 (TBC1 domain family member 1)
- CD44 (CD44 molecule (IN blood group))
- WASHC3 (WASH complex subunit 3)
- PRDX3 (peroxiredoxin 3)
- RREB1 (ras responsive element binding protein 1)
- ZRSR2 (zinc finger CCCH-type, RNA binding motif and serine/arginine rich 2)
- PRDM16 (PR/SET domain 16)
- KIF18B (kinesin family member 18B)
- ITM2B (integral membrane protein 2B)
- TM4SF1 (transmembrane 4 L six family member 1)
- C11orf71 (chromosome 11 open reading frame 71)
- HSPA1L (heat shock protein family A (Hsp70) member 1 like)
- ERG (ETS transcription factor ERG)
- PATJ (PATJ crumbs cell polarity complex component)
- CTNND1 (catenin delta 1)
- SOX11 (SRY-box transcription factor 11)
- NPEPL1 (aminopeptidase like 1)
- IVD (isovaleryl-CoA dehydrogenase)
- PTMA (prothymosin alpha)
- OGFOD1 (2-oxoglutarate and iron dependent oxygenase domain containing 1)
- ACTL7A (actin like 7A)
- NPY (neuropeptide Y)
- MRM1 (mitochondrial rRNA methyltransferase 1)
- PPIA (peptidylprolyl isomerase A)
- GAPDH (glyceraldehyde-3-phosphate dehydrogenase)
- MPP3 (MAGUK p55 scaffold protein 3)
- TOX4 (TOX high mobility group box family member 4)
- AAGAB (alpha and gamma adaptin binding protein)
- CCDC59 (coiled-coil domain containing 59)
- CBLL1 (Cbl proto-oncogene like 1)
- RPA1 (replication protein A1)
- PPFIBP2 (PPFIB scaffold protein 2)
- KCNK5 (potassium two pore domain channel subfamily K member 5)
- AOX1 (aldehyde oxidase 1)

Down-regulated or lower (45):
ABCC8, ADH5, ANKRD12, ANKRD36BP2, ASS1, ATG12, BLVRA, CA12, CA5BP1, CASKIN2, CASP10, CCL5, CD6, CD81, CDH15, CEP97, CGREF1, CLN3, COL8A1, COPB2, DBH, DHRS2, DLD, DOK4, DPY19L1,
EGFR, EHMT1, ELOVL6, EP300, ESRRA, EXT2, FAM163A, FCAR, GAPDH, GRB10, HAGH, MTERF3, NTRK2, PTK2B, PVRIG, SUGCT, TIMM17B, TRAPPC14, UFM1, ZMIZ1
